# Digitonin-75 mg/kg in Corn Oil-Rat-Heart-1d

Organism: Rattus norvegicus
Source: Enrichr library DrugMatrix
Set type: genes differentially expressed in rat or human cells and tissues after a compound
Resource: https://ntp.niehs.nih.gov/drugmatrix/

Up-regulated or higher (325):
Acadl, Acadm, Acsl1, Adamts1, Adora3, Ahdc1, Anxa1, Aqp7, Araf, Arpc1a, Atf3, Atp1b3, Atp5f1c, Atp5f1d, Atp5mc2, Atp5mf, Atp5pb, Atp5po, Atp6v1f, Baat, Bag3, Bckdk, Bloc1s2, Bnip1, Bola3,
Btg2, C18h18orf32, C1h11orf58, Casq1, Casq2, Cavin1, Ccnd2, Ccng1, Cd74, Cdip1, Cfl1, Chchd3, Chkb, Chrac1, Chst10, Ciao2a, Ciapin1, Cisd3, Clpp, Clybl, Cmc1, Col6a3, Cops9, Coq3, Coq7,
Cox17, Cox6a2, Cox7a2l, Cox7b, Cox8b, Crat, Csrp1, Cstb, Ddit4l, Ddx24, Decr1, Depp1, Dgcr6, Dnajc15, Dnttip2, Eci3, Edf1, Eef1b2, Ehd4, Eif2s1, Eif2s2, Eif3a, Eif4a1, Esd, Exosc4,
Ezr, Fam111a, Fam162a, Fam89b, Folr1, Fos, Fth1, G0s2, Gadd45gip1, Gatad2b, Gbe1, Gclm, Ghdc, Gipc2, Git2, Glod5, Glrx3, Gstp1, Guk1, Gypc, H1f0, Hadh, Hccs, Hcfc1r1, Hikeshi,
Hmga2, Hopx, Hspa8, Hspb6, Hspb7, Hspb8, Icam2, Idh3a, Idh3g, Inha, Itgb1bp2, Jade1, Jagn1, Jtb, Jun, Junb, Kcna2, Kcnt1, Kdelr1, Kgd4, Kmt2b, Kmt5a, Lamp1, Lamtor1, Lamtor2,
Laptm4b, Lcp1, Ldaf1, Ldha, Ldhal1, Lgals1, Lias, Lmcd1, Lmod2, LOC100125365, Maf1, Mag, Map1a, Mat2b, Mcee, Mcrip2, Mdh1, Med1, Mef2a, Micos10, Mif, Mpc1, Mpst, Mrpl14, Mrpl18,
Mrpl27, Mrpl30, Mrpl32, Mrpl42, Mrpl43, Mrpl45, Mrpl46, Mrpl53, Mrpl9, Mrps14, Mrps16, Mrps23, Mrps33, Mrps35, Mrps5, Msrb1, Mtch2, Myl3, Mylk3, Nae1, Nap1l4, Naxe, Ndufa10l1, Ndufa3, Ndufaf8,
Ndufb8, Ndufs7, Ngdn, Nisch, Nit1, Nit2, Nsa2, Ntmt1, Obscn, Osbp, Pabir1, Park7, Pdcd6, Pdk1, Pdlim3, Pdrg1, Pecr, Penk, Per1, Pfdn1, Pfdn5, Phldb1, Pitpnb, Pkp2, Plaa,
Pln, Plpp3, Plpp7, Polr2f, Popdc2, Ppa1, Ppargc1a, Ppif, Ppp1ca, Ppp1r14c, Ppp2ca, Prdx1, Prdx2, Prpsap2, Psma1, Psma2, Psma4, Psma5, Psmb10, Psmb3, Psmb4, Psmb7, Psmc2, Psmc4, Psmd11,
Psmd12, Psmd13, Psmd3, Psmd4, Psme1, Psme2, Ptp4a3, Pxmp4, Rab11a, Rab29, Rangrf, Rarres2, Rbis, Rbm25l1, Retsat, Rexo2, RGD1561181, RGD1564906, RGD1565157, Rgs5, Rhoa, Rnf166, Rpl29, Rpl32, Rpl39,
Rpl6, Rps10, Rps11, Rps15, Rps17, Rps19, Rps20, Rps3a, Rps6, Rpsa, RT1-Da, Rtl8a, S100a1, S100a4, Samm50, Sar1b, Scoc, Selenof, Serf2, Sert1, Sh2b1, Sh3bgr, Slc25a20, Slc25a3, Slc4a1ap,
Slc6a8, Slk, Smad5, Smyd2, Snapin, Snrnp27, Snw1, Spink8, Spop, Tbca, Tbce, Tcea3, Tceal9, Tcf4, Tfam, Tfg, Timm10, Tmed7, Tmem126a, Tmem14c, Tmem223, Tmem50a, Tmem50b, Tmem82, Tmod1,
Tnfsf12, Tnni3, Tob2, Tpm2, Tpt1, Trak2, Trappc2l, Trir, Tsc22d1, Tsc22d4, Tsen15, Ttn, Txn1, Txndc15, Ubqln4, Unc119, Uqcc1, Uqcc2, Urod, Use1, Vcf1, Vps29, Vps51, Wdr18, Zbtb7a

Down-regulated or lower (274):
Strap, Nrep, Ldhb, Cycs, Tmed9, Vegfb, Vdac3, Nedd4, Slc2a4, Pgam1, Hipk1, Lamb2, Sgcb, Mrfap1, Ip6k1, C1qbp, Ibsp, Ugp2, Btbd1, Wdr13, Dab2ip, Nptxr, Mxd4, Wls, Pgk1,
Clu, Hmgn1, Sdcbp, Dlat, Napa, Ptpn11, Egln1, Cpeb4, Dapk1, Htra3, Ccdc80, Ehd1, Cav1, Fahd2a, Asic3, Gask1b, Dync1li2, Anp32e, Hk1, Ccdc47, Tmem38a, Psmd2, Sparc, Pdp1, Ppp1r3c,
Tspan3, Lrrfip2, Copa, Ltbp4, Dcn, Akt2, Eif3h, Bpnt1, Rraga, Azi2, Sf3b2, Sptbn1, Cdc42, Ptgr1, Mfn2, Vegfa, Hibadh, Pts, Tmem80, Pcbp1, Trim72, Plcg1, Txnip, Furin, Hhatl,
Zc3h15-ps3, Clic4, Pde4dip, Rps8, Pdk4, Dennd2b, Dsp, Bri3, Rela, Ubl3, Apoe, Slc16a1, Lgals3, Ctsd, Rnf10, Stard7, Ube2b, Emc10, Vdac2, Mdh2, Tle5, Inpp5a, Pklr, Tpm4, Nme2,
Rcan2, Sorbs1, Rtn1, Eln, Prodh1, Paqr6, Col4a5, Rere, Hrc, Ece1, Hnrnpm, Hnrnpk, Sult1e1, Ywhah, Nexn, Ccdc141, Mgp, Cisd1, Canx, Cggbp1, Stau2, Sdhb, Sorbs2, Id3, Egln3,
Dst, Uqcrc2, Mtus1, Ppp1r9b, Prph, Hand1, Scn7a, Arl8b, Coa5, Cdv3l1, Mccc1, Itgb1, Phb2, Dusp7, Afg3l2, Akr1b1, Lyve1, Mims1, Nipsnap1, St3gal5, Atp1b1, Mfap5, Actn2, Atp5mc3, Rmnd5a,
Wbp1l, Mrps7, Aifm1, Cand1, Cxxc5, Ndufb5, Efr3a, Ucp2, Rpl23, Arl2bp, Serpinh1, Snx3, Dram2, Ddi2, Pecam1, Calm3, Immt, Mtx2, Bsg, Alas2, Cast, Suclg1, Nlgn2, Sox18, Hprt1,
Arf4, Ankrd13c, Glul, Tns1, Dusp2, Echs1, Gpcpd1, Dynll1, Slain2, Mrps30, Sparcl1, Uqcrh, Prps1, Lsm14a, Ddc, Bckdhb, LOC690109, Usf2, Agl, Atp5f1a, Hspa5, Eif5, Ankrd10, Ccni, Aldh6a1,
Fhl1, Tcp11l2, Myadm, Nnt, Selenop, Ndufs2, Amfr, Bles03, Alpk3, Fh, Ybx1, Ppp1cb, Selenow, Coq10a, Rbbp7, Adnp, Tubb4b, Sesn1, Pdia3, Fhl2, Mfge8, Tmcc2, Tnni3k, Hspe1, LOC120101643,
Cpt1b, Prkar1a, Tmem65, Tsc22d3, Dnpep, Adam15, Apoo, Dync1i2, Slc25a4, Ramp2, Stat3, Cryab, Nek9, Hnrnpa1, Nme1, Mlip, Hmgb1, LOC685548, Vim, Arid2, Wsb2, Tsen34, Thada, Cs, Rhot1,
Kat2b, Clpx, Ndufb11, Ppm1b, Wdr83os, Ddx50, Rapgef5, Atp5mc1, Gja1, Slc38a2, Hadhb, Mypn, Bcr, Mmp2, Arf5, Gpc1, Ppfibp1, Sypl1, Rpl10, Kcnk3, Adprhl1, Rbm39, Papss1, Acta1
